# Acetohexamide_SNU-1

Organism: Homo sapiens
Source: Harmonizome dataset Tahoe Therapeutics Tahoe 100M Perturbation Atlas
Set type: drug perturbation
Association: gene-drug perturbation associations by differential expression of gene following drug perturbation
Measurement: gene expression by RNA-seq

Acetohexamide perturbation in SNU-1 cell line (Tahoe Therapeutics)

Increased expression (100):
ERO1A, FLNB, ZNF292, PDE4D, DSCAM, ITGB1, ADAM10, HDAC9, RTN4, NBAS, GOLGA4, TXNRD1, PPP2R2A, ANK2, PICALM, NUP58, CNOT6L, PTBP2, TMEM65, NAMPT, RBM39, ZNF608, RNF145, COG5, RBPJ,
TXNIP, ZCCHC7, MON2, ADAM9, UBA6, CCNL1, GARS1, SREBF2, ARID2, TBL1XR1, USP34, NFAT5, FNDC3B, TGFBR3, ECT2, SBF2, NCKAP1, TFG, EML4, SAMD4A, QKI, USP3, ZMYM2, BRWD1, YAP1,
KDM3A, DYRK1A, PPP3CA, CRIM1, HELZ, BTAF1, UBR5, HIVEP2, CDC73, IBTK, SMYD3, MBD5, BIRC6, TBC1D5, GSK3B, CDC42BPA, RUSC2, SPRED2, MLLT10, TMEM41B, WAC, SHC1, SEC23A, AHCYL2, USP24,
STRN3, PYGB, TLK1, KMT2C, MIER1, NKTR, FXR1, PHC3, ZBTB20, METTL15, KMT2E, PNISR, ZFC3H1, UTY, KDM6A, WDR43, UBE2D3, TNRC6A, MED13L, ZFAND3, BTBD9, AZIN1, YEATS2, FAM13A, RHBDD1

Decreased expression (100):
PTMA GAPDH RPS6 RPS8 AHNAK BMP10 TPT1 B3GALT1 CPED1 RPL35A RBMS3 TMSB4X HSP90AA1 RPLP1 PDE4B HSP90B1 ACTG1 RPL34 RPL31 ENO1 ARL4C RPL12 RPL19 RPL37A MKI67
RPS19 CCND1 RPL23 HSPB1 RPS13 RPL26 RPLP2 VCL DLG1 TNFRSF11B CALM2 FOXP1 TM4SF1 EBNA1BP2 RPS3 PKM RPL9 RPS23 RPS25 HSPA5 RPL7A RPS24 RPL11 RPS27A RPS21
TOP2A HSP90AB1 NAP1L1 ANXA1 RPS12 TMSB10 TPM4 RACK1 RPLP0 S100A4 RPL36 RPS16 RPL32 RPL8 NUCKS1 HSPH1 TPI1 MTHFD1L HSPD1 RPL18 PABPC1 RPL36A KPNB1 RPS14 UNC13A
RPS17 S100A9 SCD S100A10 CAMKMT RPL5 RPS11 RPL10A NPAS2 RPS10 MYL12B LOC102724023 SLC1A3 B2M RPS29 RPL37 TUBA1B RPL35 DIAPH3 INPP4B CENPF RSL1D1 ARL6IP1 ZMYND8 RPL17-C18orf32
